Organism: Mus musculus (genes given as human orthologs)
Source: ChEA3 benchmark signatures
Content: genes that go down after a single transcription factor is knocked out, knocked down or overexpressed (GEO study)

Genes (282):
PFKP, STRA6, ARHGAP29, PSMB8, FMO1, GPA33, TSPAN1, GPR75, GALM, RAPGEFL1, SLC17A5, LIX1L, MAPK12, MGA, IFIT3, BTBD2, FGB, KIAA1217, ALDH3A2, EDA2R, OGN, GADD45A, TUBB2B, CAPN5, ABCA2,
SPTY2D1, DUSP1, TMEM176A, RASSF4, IFIT2, MAFF, TPRN, USP11, ORAI3, JUN, PDGFRA, INSR, SERINC5, RAB17, LGR4, H1-0, S1PR2, TNXB, CX3CL1, MYO5C, ITM2C, TSPAN15, CASTOR2, SORBS3, RAB6B,
MBLAC2, TMEM132C, AKAP7, RRAS, NQO2, CDC42EP5, KCNIP3, GPNMB, ZBTB26, GPT2, SLC2A5, RASD1, TNFSF10, PWWP3B, GSAP, FGFRL1, GATA6, TAPBP, LGI3, RAB3IL1, SFXN3, CHRDL2, HSD17B10, ARHGEF25, DUSP10,
DHTKD1, VAT1, ABCD1, PRRG4, YPEL3, RBM43, BEX2, LOXL2, IFNGR2, CDHR2, PARP14, FAH, RGS11, MME, TLR3, SELENON, COX20, NR4A1, ASL, CLDN10, ERO1A, ADH7, EGR2, TCP11L2, LBH,
APOBEC1, PLOD2, CTSO, JUP, TRIM14, CAVIN2, ADAMTS9, HAMP, JMY, BNIP3, STARD5, TMX4, IDUA, ANGPTL7, NCK2, TPM2, DDR2, ATF3, ATP6AP2, RNF213, FADS3, HEXIM1, LGALS3BP, BNIP3L, OTUD1,
SQOR, CREG1, CATSPERD, PRXL2C, FFAR4, GSTA4, DENND5A, HELZ2, LBP, CPM, FGFR2, GBP3, PGPEP1, GRAMD1B, ZFYVE1, CLYBL, TMEM176B, SULT1E1, CTSL, DDIT4, ZFYVE21, SLC7A7, ADHFE1, OVGP1, ANTXR1,
XBP1, ADRA1B, GDPD1, FMO3, SMPD1, REEP6, SCARNA17, ALDH2, RORC, CDKN1A, RTP4, UPK3BL1, IL33R, GBP2, RND3, CRIPTO, NDRG2, USP2, UGCG, F2RL1, CMBL, LCN2, SELENBP1, SERPINF1, KDM7A,
CTH, FAM117B, USP18, ARHGEF12, GSTM1, IGFBP5, CCN1, GAA, BTG2, ZCCHC24, RNF5, CALCOCO1, MCAM, NNMT, H2AC6, GSTM2, ABHD4, GDPD3, CCNB3, ITM2B, PRSS8, EGR1, NECTIN2, GCHFR, GCH1,
SPON1, TAGLN, CCPG1, SLC6A9, IFITM3, PROKR1, PORCN, TLE4, PJVK, MAP3K14, FBXO21, CIART, PTGS1, CYP39A1, PTGES, CASP12, YPEL2, ZFP36L1, KRT7, PKP2, PFKFB3, MAP2, BBS4, PDK1, OAS2,
NMB, PDCD4, TCN2, NEDD9, PCOLCE, DGKA, APOF, SGCB, SCNN1A, TMEM170B, LGMN, RBM38, RBP2, GBP7, CREBRF, SLC8B1, PGM2, ARHGDIG, IL6ST, KIF5C, CEACAM1, PDK2, ERBB3, CLDN9, SFT2D2,
MAGI2, VWA5A, DYRK1B, IFI27, HIF3A, ANKRD1, LPIN1, RORA, MR1, RETSAT, LARGE2, RNF24, KLF15, DMPK, FBXL20, PRKAR2B, MCEE, TXNDC16, TEX36, DUSP6, P4HA2, RIGI, TCTA, FKBP14, KHK,
IFIT1, MAN2A2, RHOB, SGTB, MMP19, SESN1, ST18

Experiment: TWIST1 OE MOUSE GSE50002 CREEDSID GENE 3025 DOWN
